Gene set: Zileuton_SNU-423
Species: Homo sapiens
Database: Harmonizome dataset Tahoe Therapeutics Tahoe 100M Perturbation Atlas
Description: Zileuton perturbation in SNU-423 cell line (Tahoe Therapeutics)
Set type: drug perturbation
Association: gene-drug perturbation associations by differential expression of gene following drug perturbation
Measurement: gene expression by RNA-seq

Increased expression (100):
NAMPT FNDC3B FN1 MSN HIF1A PHLDB2 ELL2 SPARC ARRDC3 VEGFA MYOF EDIL3 DCBLD2 TENT5A MKI67 VCL STAT1 TXNIP ITGB1 RTN4 VMP1 CENPF NAV2 TNIP1 ATP2B4
IL1RAP GALNT2 ZFP36L1 FLNB MYH9 DUSP5 CKAP5 SBF2 SMAD3 COL8A1 BCAR3 UBA6 TAPBP TOP2A METTL15 POLR2A UGCG MX1 TGM2 PLPP3 MICAL2 NR3C1 PLPP6 NRIP1 AHR
JMJD1C CCNL1 FAM3C TGFB2 JAK2 SYAP1 CTNNB1 MCL1 RB1CC1 STAT3 DIAPH3 BIRC2 CDKN2A PTPN1 B4GALT5 FBXL5 TNS3 NOTCH2 CDK19 FAM219A EEF1A1 IFIT2 DDX60L PPFIBP1 ESYT2
USP47 ZNF608 FRMD5 HIVEP2 PHC3 TFPI ECPAS ADNP IFIT3 CREB1 ANKRD36 PNPT1 PPARD TXNRD1 RPL3 AXL CDK17 FHIP1A RIGI ABCA5 HDAC9 ANO6 PTP4A1 BCLAF1 DCUN1D3

Decreased expression (100):
- VIM (vimentin)
- TPT1 (tumor protein, translationally-controlled 1)
- HSPA5 (heat shock protein family A (Hsp70) member 5)
- IER3 (immediate early response 3)
- HLA-B (major histocompatibility complex, class I, B)
- HSP90B1 (heat shock protein 90 beta family member 1)
- CDH13 (cadherin 13)
- GAPDH (glyceraldehyde-3-phosphate dehydrogenase)
- IQCJ-SCHIP1 (IQCJ-SCHIP1 readthrough)
- HMGA2 (high mobility group AT-hook 2)
- GLIS3 (GLIS family zinc finger 3)
- TMSB10 (thymosin beta 10)
- IGFBP3 (insulin like growth factor binding protein 3)
- RPS6 (ribosomal protein S6)
- AGAP1 (ArfGAP with GTPase domain, ankyrin repeat and PH domain 1)
- CANX (calnexin)
- PGK1 (phosphoglycerate kinase 1)
- FTL (ferritin light chain)
- NAP1L1 (nucleosome assembly protein 1 like 1)
- SQSTM1 (sequestosome 1)
- TMSB4X (thymosin beta 4 X-linked)
- HLA-A (major histocompatibility complex, class I, A)
- RPS8 (ribosomal protein S8)
- RPS24 (ribosomal protein S24)
- RPL23 (ribosomal protein L23)
- PTMA (prothymosin alpha)
- RPL37A (ribosomal protein L37a)
- CALR (calreticulin)
- MT2A (metallothionein 2A)
- KCNMA1 (potassium calcium-activated channel subfamily M alpha 1)
- SOD2 (superoxide dismutase 2)
- EIF1 (eukaryotic translation initiation factor 1)
- PAPPA (pappalysin 1)
- AKAP12 (A-kinase anchoring protein 12)
- MAGI2 (membrane associated guanylate kinase, WW and PDZ domain containing 2)
- RPS12 (ribosomal protein S12)
- RPL26 (ribosomal protein L26)
- BTG1 (BTG anti-proliferation factor 1)
- RPS3 (ribosomal protein S3)
- RPL35A (ribosomal protein L35a)
- HLA-E (major histocompatibility complex, class I, E)
- AFF3 (ALF transcription elongation factor 3)
- GNAS (GNAS complex locus)
- MORF4L2 (mortality factor 4 like 2)
- AHNAK (AHNAK nucleoprotein)
- P4HA2 (prolyl 4-hydroxylase subunit alpha 2)
- MARCKS (myristoylated alanine rich protein kinase C substrate)
- DIAPH2 (diaphanous related formin 2)
- TRIO (trio Rho guanine nucleotide exchange factor)
- RPS23 (ribosomal protein S23)
- RPL19 (ribosomal protein L19)
- SLC38A1 (solute carrier family 38 member 1)
- CD44 (CD44 molecule (IN blood group))
- RPLP1 (ribosomal protein lateral stalk subunit P1)
- ENO1 (enolase 1)
- RPL36A (ribosomal protein L36a)
- RPL9 (ribosomal protein L9)
- KDM3A (lysine demethylase 3A)
- EFNA5 (ephrin A5)
- INTS6 (integrator complex subunit 6)
- SIPA1L1 (signal induced proliferation associated 1 like 1)
- TMEM132D (transmembrane protein 132D)
- RPLP2 (ribosomal protein lateral stalk subunit P2)
- RPL11 (ribosomal protein L11)
- MACF1 (microtubule actin crosslinking factor 1)
- RPL12 (ribosomal protein L12)
- ARFGAP3 (ARF GTPase activating protein 3)
- LDHA (lactate dehydrogenase A)
- GBE1 (1,4-alpha-glucan branching enzyme 1)
- ACSL4 (acyl-CoA synthetase long chain family member 4)
- RPS27A (ribosomal protein S27a)
- RPL7A (ribosomal protein L7a)
- ACTG1 (actin gamma 1)
- SOX5 (SRY-box transcription factor 5)
- RPLP0 (ribosomal protein lateral stalk subunit P0)
- RPL5 (ribosomal protein L5)
- WSB1 (WD repeat and SOCS box containing 1)
- RAI14 (retinoic acid induced 14)
- ATRX (ATRX chromatin remodeler)
- NPM1 (nucleophosmin 1)
- B2M (beta-2-microglobulin)
- RACK1 (receptor for activated C kinase 1)
- PNRC1 (proline rich nuclear receptor coactivator 1)
- SFRP1 (secreted frizzled related protein 1)
- NHS (NHS actin remodeling regulator)
- HSP90AB1 (heat shock protein 90 alpha family class B member 1)
- RPS4X (ribosomal protein S4 X-linked)
- GNB1 (G protein subunit beta 1)
- IARS1 (isoleucyl-tRNA synthetase 1)
- RPL34 (ribosomal protein L34)
- ZFAND3 (zinc finger AN1-type containing 3)
- LRRFIP1 (LRR binding FLII interacting protein 1)
- ERO1A (endoplasmic reticulum oxidoreductase 1 alpha)
- COL5A1 (collagen type V alpha 1 chain)
- PHF3 (PHD finger protein 3)
- CADM1 (cell adhesion molecule 1)
- ZMYND8 (zinc finger MYND-type containing 8)
- THBS2 (thrombospondin 2)
- RPL31 (ribosomal protein L31)
- RPL27A (ribosomal protein L27a)
